# CPC001 HA1E 6H-cp 55,940-10.0

Organism: Homo sapiens
Source: Enrichr library LINCS L1000 Chem Pert
Set type: genes differentially expressed after treatment with a drug or compound
Resource: https://clue.io/

Up-regulated or higher (51):
ABCA5, ADCY2, ADCYAP1, AKIRIN2-AS1, ALDH7A1, AMACR, AP1M2, ASGR2, ATF4, ATRX, BCR, BHLHE40, CA4, CACNA1G, CACNG4, CACNG5, CCR9, CD6, CELA2B, CENPS, CRELD2, DEPDC1, DLEC1, DPM2, DRD1,
ECD, EIF4E2, ERAL1, ESR1, EZH2, FKBP4, GH1, GLUL, GRN, HDAC6, HEBP1, HLA-DMA, HLF, HLTF, HTR3A, IL21R, JPT2, KLF3-AS1, LINC01565, NRG1, PPCDC, PTK2B, RAP1GAP, RBM6, RUVBL1,
SLC14A2

Down-regulated or lower (48):
- AGXT (alanine--glyoxylate aminotransferase)
- ALPG (alkaline phosphatase, germ cell)
- ARPP19 (cAMP regulated phosphoprotein 19)
- B3GALT4 (beta-1,3-galactosyltransferase 4)
- CEND1 (cell cycle exit and neuronal differentiation 1)
- CHAC1 (ChaC glutathione specific gamma-glutamylcyclotransferase 1)
- COPS8 (COP9 signalosome subunit 8)
- CRB1 (crumbs cell polarity complex component 1)
- DBH (dopamine beta-hydroxylase)
- DPF2 (double PHD fingers 2)
- DTNA (dystrobrevin alpha)
- FPGS (folylpolyglutamate synthase)
- GGA2 (golgi associated, gamma adaptin ear containing, ARF binding protein 2)
- GJD2 (gap junction protein delta 2)
- GPLD1 (glycosylphosphatidylinositol specific phospholipase D1)
- GPRASP3 (G protein-coupled receptor associated sorting protein family member 3)
- GRM1 (glutamate metabotropic receptor 1)
- HAVCR1 (hepatitis A virus cellular receptor 1)
- HUNK (hormonally up-regulated Neu-associated kinase)
- HUS1 (HUS1 checkpoint clamp component)
- IGF1R (insulin like growth factor 1 receptor)
- IGHM (immunoglobulin heavy constant mu)
- IL16 (interleukin 16)
- IL22RA1 (interleukin 22 receptor subunit alpha 1)
- INO80B (INO80 complex subunit B)
- IQCH (IQ motif containing H)
- IQGAP1 (IQ motif containing GTPase activating protein 1)
- IREB2 (iron responsive element binding protein 2)
- IRF1 (interferon regulatory factor 1)
- ITGB1BP2 (integrin subunit beta 1 binding protein 2)
- KATNA1 (katanin catalytic subunit A1)
- KCNAB1 (potassium voltage-gated channel subfamily A regulatory beta subunit 1)
- MRM1 (mitochondrial rRNA methyltransferase 1)
- NPAS2 (neuronal PAS domain protein 2)
- NPHP4 (nephrocystin 4)
- PLPBP (pyridoxal phosphate binding protein)
- PPID (peptidylprolyl isomerase D)
- PPP1R7 (protein phosphatase 1 regulatory subunit 7)
- PRDX3 (peroxiredoxin 3)
- PSORS1C2 (psoriasis susceptibility 1 candidate 2)
- PTPN13 (protein tyrosine phosphatase non-receptor type 13)
- TAF6 (TATA-box binding protein associated factor 6)
- TAPBPL (TAP binding protein like)
- TCP10L (t-complex 10 like)
- UBR7 (ubiquitin protein ligase E3 component n-recognin 7)
- WASF3 (WASP family member 3)
- ZBTB24 (zinc finger and BTB domain containing 24)
- ZNF821 (zinc finger protein 821)
